Organism: Homo sapiens
Source: Harmonizome dataset LINCS L1000 CMAP Signatures of Differentially Expressed Genes for Small Molecules
Set type: small molecule perturbation
Association: gene-small molecule associations by differential expression of gene following small molecule perturbation
Measurement: gene expression by L1000 assay

Increased expression (45):
- 1060P11.3
- AGR2 (anterior gradient 2, protein disulphide isomerase family member)
- AKR1B10 (aldo-keto reductase family 1 member B10)
- AKR1C1 (aldo-keto reductase family 1 member C1)
- AKR1C3 (aldo-keto reductase family 1 member C3)
- APOD (apolipoprotein D)
- CA12 (carbonic anhydrase 12)
- CSRP2 (cysteine and glycine rich protein 2)
- CXCL12 (C-X-C motif chemokine ligand 12)
- CYB5A (cytochrome b5 type A)
- DCPH1 (damage control phosphatase 1)
- DEPP1 (DEPP autophagy regulator 1)
- EFEMP1 (EGF-like fibulin extracellular matrix protein 1)
- EFHD1 (EF-hand domain family member D1)
- FADS1 (fatty acid desaturase 1)
- FBLN1 (fibulin 1)
- GJA1 (gap junction protein alpha 1)
- GLUL (glutamate-ammonia ligase)
- GPM6B (glycoprotein M6B)
- H1-2 (H1.2 linker histone, cluster member)
- HILPDA (hypoxia inducible lipid droplet associated)
- HSPA2 (heat shock protein family A (Hsp70) member 2)
- HSPA4L (heat shock protein family A (Hsp70) member 4 like)
- ID2 (inhibitor of DNA binding 2)
- ID3 (inhibitor of DNA binding 3)
- IGFBP5 (insulin like growth factor binding protein 5)
- ITFG1 (integrin alpha FG-GAP repeat containing 1)
- LTBP1 (latent transforming growth factor beta binding protein 1)
- MAN1A1 (mannosidase alpha class 1A member 1)
- OSBPL9 (oxysterol binding protein like 9)
- OSR2 (odd-skipped related transciption factor 2)
- PAPSS2 (3'-phosphoadenosine 5'-phosphosulfate synthase 2)
- PDGFRA (platelet derived growth factor receptor alpha)
- PIK3R1 (phosphoinositide-3-kinase regulatory subunit 1)
- SAP30 (Sin3A associated protein 30)
- SELENOP (selenoprotein P)
- SMAD1 (SMAD family member 1)
- SMC2 (structural maintenance of chromosomes 2)
- SOD2 (superoxide dismutase 2)
- STC2 (stanniocalcin 2)
- STOM (stomatin)
- SYBU (syntabulin)
- TNFSF10 (TNF superfamily member 10)
- TSC22D3 (TSC22 domain family member 3)
- VAV3 (vav guanine nucleotide exchange factor 3)

Decreased expression (89):
KCTD12, LIF, COTL1, IER3, MAP7, ARHGEF2, MAP2K3, TM4SF1, EGR1, CCR7, UAP1, GAL, SPRY4, MYC, CDC42EP3, LSM5, SPRY2, MSLN, CD24, MICAL2, LOC100505650, SST, EGR2, EPHA2, AIM2,
F3, IER2, KRT23, TES, TNFRSF12A, IGFBP7, VIM, EFHD2, DKK1, G0S2, CCN1, SCGB2A1, IL1B, FOSL1, POSTN, LYZ, HBEGF, SFRP1, CXCL14, SNAP25, DUSP6, BCL11A, DUSP2, CXCL8, BHLHE40,
RNASE3, WWTR1, CCND1, SERPINB1, CLC, ALDH1A3, CAVIN1, DUSP5, ARAP3, CALR, SATB1, PHLDA1, PHLDA2, EREG, PMAIP1, KLF10, PCSK1, TUBB6, ADAM28, STX1A, TMEM158, DUSP4, LTF, HMGA2, CSNK1E,
PDLIM4, TNC, MAFF, SOX9, CHGB, PLAUR, PODXL, SDC4, ODC1, SERPINB2, BASP1, TACSTD2, KRT18, EGR3

Gene set: BRD-A41692738_TGX-221_MCF10A_3_h_0.04_um
